Set: Aspects Meningeal Lymphatics Ageing GSE113351 1
Species: Mus musculus
Database: Enrichr library RNAseq Automatic GEO Signatures Mouse
Study: GSE113351
Set type: genes differentially expressed between conditions of a GEO RNA-seq study

Up-regulated or higher (250):
3425401B19Rik, 4930556J24Rik, AB124611, Abca17, Abcd1, Abi3, Acp3, Adamts13, Adamts2, Adamtsl3, Adgrd1, Ahnak, Ahnak2, Aldh9a1, Alpl, Ankrd23, Anpep, Anxa1, Anxa2, Anxa4, Atf5, Bag3, Bche, Bgn, Bnc2,
C1qtnf7, C4b, Ca13, Ccdc80, Ccr2, Cd74, Cdh1, Cdon, Ch25h, Cldn19, Clec7a, Cmtm3, Col10a1, Col12a1, Col14a1, Col1a1, Col1a2, Col3a1, Col4a5, Col5a2, Col6a1, Col6a2, Col6a3, Col8a1, Col8a2,
Cpz, Csf2rb, Csk, Cspg4, Ctsh, Ctxn3, Cxcl16, Cyp2f2, Ddr2, Dgkk, Dnajb6-ps, Dynll2, Efnb2, Egfr, Lbp, Elf4, Emilin1, Esm1, Eya2, Fam180a, Fam24a, Fam43b, Fancd2os, Fbln1, Fcgr1,
Fgfbp1, Fn1, Foxc2, Foxd1, Frem2, Frmpd3, Fxyd5, Fzd7, Gas1, Gdpd2, Glipr2, Gm10359, Gm11578, Gm11620, Gm12353, Gm12671, Gm12752, Gm13331, Gm16042, GM17349, Gm17981, Gm2445, Gm2623, Gm5089, Gm8355,
Gm9726, Gmds, Gpc6, Grhl3, Grik1, Gstt1, Gvin3, Gxylt2, H2-Aa, H2-Ab1, H2-Eb1, Hcar1, Ifi209, Ifit1, Igfbp6, Islr, Itga10, Kcnj10, Kcnk5, Kdelr3, Klrg2, Lama2, Lgals3, Lilra5, Lmx1b,
Lox, Loxl1, Loxl2, Lrrc2, Lrrc51, Lrrc9, Lrrk1, Ltbp2, Lyz2, Marchf3, Mgp, Micos10, Mmp2, Mpeg1, Mpzl2, Mrc2, Mxra8, Myo10, Myo1f, Myof, Naip6, Ncf4, Nfatc1, Nfe2, Nfe2l2,
Nfkb2, Niban1, Nid1, Nnat, Nos1, Notch2, Osmr, Oxgr1, P4ha3, Pagr1a, Parp4, Pcdha1, Pcdha9, Pcdhga6, Pde1c, Pdk2, Pgd, Piezo2, Pik3ap1, Pirb, Plcd4, Plekhs1, Podn, Ppic, Ppp1r3b,
Prdm6, Prelp, Prg4, Prrx2, Ptch1, Ptgdr, Ptprc, Rassf2, Rhoc, RP23-389K5.5, S100a11, Sdk1, Sema4g, Serpinb6b, Serping1, Serpinh1, Sesn3, Sfrp4, Spp1, Sh3gl2, Sh3pxd2a, Shh, Shisa3, Six1, Slc12a7,
Slc16a9, Slc26a11, Slc26a2, Slc26a7, Slc35g1, Slc38a2, Slc47a1, Slc67a1, Slc6a19, Slc7a1, Slco4a1, Smarcc1, Smoc1, Spint1, Srpx, Steap3, Ston1, Stra6, Stx4a, Tcf7l2, Tfcp2l1, Tfpi, Tgfb1i1, Tgfbi, Thbd,
Thbs1, Thbs2, Timp1, Tlr2, Tmem265, Tnfrsf11b, Tnfrsf1b, Tor4a, Trabd2b, Trim59, Trim62, Tspan11, Tspan8, Uaca, Vangl1, Vsig10, Vsig10l, Wipf1, Yap1, Zbtb7c, Zdbf2, Zfhx3, Zfp1010, Zfp36l2, Zfp664

Down-regulated or lower (250):
Fam133b, Flywch2, Rfc4, Kcnh1, Plk2, Tdrp, Rem2, Hpdl, Fbxo34, Mylk, Lrrc4, Clspn, Npy1r, Tdo2, Ccdc106, mt-Atp8, Ppp1cc, Ctnna3, Orai2, Ano3, Pla2g12a, Gm37240, Taf4b, Gm14418, Ddx56,
Cracdl, Kcnip4, Lipo2, Fst, Polr3gl, Srek1ip1, Rbm24, Lias, Elmo2, Gm6055, Camk2b, Dclk3, Inmt, Cdc40, Wnt10b, Anxa11, Srl, Nkap, Ace2, Kl, Lenep, Scyl3, Piga, Scn3b, Pde1b,
Il18, Gm10988, Gm20695, Il16, Nlrp10, Asb18, Prrt2, Ntf3, Rfx8, Nrde2, Foxr2, Fads2b, F12, Klf9, Tmem126a, Pcolce2, Ift20, Neurod1, Zbtb25, Nkiras1, Arpc2, Pdap1, Wdr53, Gtpbp8, Asphd2,
Ptrh2, Spdya, Wnt9b, Tox4, Mtrnr2l7, Zfp938, Nae1, Gm18588, Arsj, Dgat2, Gm5884, Bub3, Lratd2, Mtmr12, Dgkz, Ppp1r1a, Gm3222, Pknox1, Gm17743, Zdhhc24, Lsm8, Cenpv, Adamts1, Zfp536, Zfp995,
Iyd, Igsf1, Gm3488, Gm20537, Bub1b, Gm14403, Ido2, Gm9794, Vps37b, Zfp993, Nop2, Gm10297, Lct, Tinagl1, Lingo3, Grb2, Rtkn2, Slc8a2, Pwwp4d, Pstpip2, Cdk4, Zpr1, Ebna1bp2, Camkk1, Kcns2,
Ppp3ca, Gm2237, Rbfox1, Ifrd1, Pla2g2f, Msra, Or2bd2, Hmgn3, Zfp422, Kcna5, Zfp688, Dct, Rbm3, Htr1f, Msl3, Neurod2, Pcdhb14, Polr1has, Plk5, Gch1, Xirp1, Erf, Stxbp6, Mix23, Bcar1,
Ap5m1, Dnajc17, Nr3c2, Brinp1, Neurod6, Nit2, Mcm6, Fosl1, Mindy4b-ps, Epcam, Tmprss6, Arhgef25, Gm21969, Rnps1, Atg10, Zfp707, Phf7, Klk8, Mapkapk5, Rab40b, Trmo, Tmem144, Sphkap, Phyhip, Eya1,
Gchfr, E2f2, GM28048, Atrip, Il11ra2, Srsf9, Zscan12, Clec9a, Spns2, Myh11, Igbp1, Srsf1, CCL21C, Zbtb18, 4933406P04Rik, Frem3, Rps13-ps4, C87436, Gpr12, Hspa1a, Sars2, Tpst2, Skida1, Add2, Pex3,
Dctn6, Prelid2, Myl9, Katnbl1, Gins3, Rras2, Dbpht2, Arhgap20, Atf6, Scgn, Tbk1, Fgf18, Elmod3, Ube2e2, Zbtb24, Chn1, Wnt2, Batf3, Ctla2b, Cttn, Cap2, Plekha2, Gm32810, Zkscan6, Mylk3,
Gm10705, Rbis, Ecsit, Rpl36a-ps2, Tgfa, Or13a20, Gm14322, H2bc24, Gm13341, Spsb1, Nrn1, Ano5, Zranb1, Obi1, Jph1, Atp6-ps, Ddx49, Syndig1, Fam131a, Ptprj, Bdnf, Amer3, Rtl3, Zfas1, Tmem108
